Organism: Homo sapiens
Source: Harmonizome dataset Tahoe Therapeutics Tahoe 100M Perturbation Atlas
Set type: drug perturbation
Association: gene-drug perturbation associations by differential expression of gene following drug perturbation
Measurement: gene expression by RNA-seq

Increased expression (100):
ATP1B1, HSP90AB1, FAT1, KRT18, LMO7, VEGFA, DSPP, RPS12, PTMA, HSPA8, RPL3, MACF1, NAB1, HSP90B1, KLF5, EEF1A1, NPM1, TPT1, TMSB4X, RPL4, ASPH, LDHA, AHNAK, SPTBN1, TPM3,
MYH9, SRRM2, PPP1R15A, P4HA1, MYO5B, EREG, RPS3, TMF1, ITGA2, SRRM1, MYL6, ITPRID2, KCNK1, SPTAN1, FLNB, ERRFI1, TNIP1, DNAJC5, MPRIP, UBC, CALR, SLC2A1, KRT8, RPS2, FAM13A,
RPL37A, HSP90AA1, NFAT5, CCNY, MCL1, RPS18, LAMC2, CSNK1A1, MUC13, BNIP3L, CSDE1, GBE1, HDGF, B2M, ARHGAP21, PNN, EXT1, RNF217, SAMD4A, LAMB3, PGK1, RPS27A, RPL18, SLK, NUMA1,
AFF1, EPCAM, RPS17, PRRC2C, SET, ZFC3H1, ADD3, HIVEP2, DSCAM, NCKAP1, ZFAND3, QSOX1, PDIA6, FHIP1A, CLCN3, SLTM, RALGPS2, PLAUR, MDM2, HNRNPU, DYNC1H1, RPL14, APP, NARS1, TFF1

Decreased expression (100):
GAPDH, NPSR1, FTH1, RPL35A, TMSB10, GPHN, SLC7A11, NALF1, TNS4, GMDS, LOC112694756, ALCAM, PABPC1, HSPA5, PHLDA1, SLC12A2, RPLP1, VCL, CEMIP, MUC6, SCD, RNF43, EGR1, FHIT, MUC5AC,
ACTN4, RPLP0, IARS1, AGR2, H1-0, ITPR2, FOXP1, BCKDHB, VDAC1, HMGA1, CD55, GNAS, PDIA3, SNTB1, IMMP2L, TAS2R14, HMGB1, CASK, RPL34, TRIM2, MUC5B, NFIA, TBC1D5, KPNB1, ITGB4,
INSIG1, ABLIM1, MAP4, PRSS3, RPS6, CCND1, HSPD1, FTL, ARF1, ATP5F1B, FAF1, POTEF, GLG1, DLG1, PPDPF, POLR2A, ITFG1, NAALADL2, RAB10, CADPS, RPL32, MLEC, SREBF2, PKP4, RTN3,
NCOR1, NHSL1, PCDHB16, DLGAP1, RPS24, GNB1, RPL28, PNISR, ANXA2, ONECUT3, CACNB2, CCSER1, ANK3, ANKRD28, RPS19, CAMKMT, PKP2, REV3L, HSD17B12, FOSL1, EEPD1, MECOM, ASH1L, TMEM123, SPIDR

Set: Adagrasib_LS 180
Adagrasib perturbation in LS 180 cell line (Tahoe Therapeutics)
